ursolic acid
Homo sapiens, DSigDB

Evidence: expression signature from Connectivity Map microarrays

Down in MCF7 cells (1):
SLC35E2A

Up in MCF7 cells (11):
- SLC7A11 (solute carrier family 7 member 11)
- ZNF652 (zinc finger protein 652)
- ATF3 (activating transcription factor 3)
- IFIT1 (interferon induced protein with tetratricopeptide repeats 1)
- HMOX1 (heme oxygenase 1)
- IRF9 (interferon regulatory factor 9)
- MAFF (MAF bZIP transcription factor F)
- HMGCS1 (3-hydroxy-3-methylglutaryl-CoA synthase 1)
- EGR1 (early growth response 1)
- IFI6 (interferon alpha inducible protein 6)
- LINC00273 (long independently transcribed non-coding RNA 273)

Up in PC3 cells (1):
HMOX1
